# CPC006 VCAP 6H-arp 101-10.0

Organism: Homo sapiens
Source: Enrichr library LINCS L1000 Chem Pert
Set type: genes differentially expressed after treatment with a drug or compound
Resource: https://clue.io/

Up-regulated or higher (65):
AASS, ACVR1, ADH5, AFM, ALMS1, APC2, ATF5, B4GALT1, BAZ2A, BRAP, C11orf71, C19orf53, CD53, CD55, COCH, CRNKL1, CSF3R, DCAF11, DHRS2, EDDM3B, EPS8L2, ERAL1, ERAP1, ERBB3, FAIM,
GHR, GOLGA1, GOLPH3, GPAA1, GRN, GUF1, HDC, HEG1, HNRNPA3, HTR3A, ITGA8, JUN, KCNF1, MEST, NKAPD1, NRG1, PPP1R17, PRKCI, PTK2B, PWP1, RAB3GAP2, RRN3, SGF29, SLC2A6, SPAG7,
TANK, TLCD3A, UGT8, UTP25, ZNF821, ZNF83, ZNF862, ZNF93, ZNHIT1, ZRSR2, ZSCAN12, ZSCAN16, ZYX, ZZEF1, ZZZ3

Down-regulated or lower (72):
- DICER1 (dicer 1, ribonuclease III)
- SATB1 (SATB homeobox 1)
- CSNK1G1 (casein kinase 1 gamma 1)
- CDH3 (cadherin 3)
- EI24 (EI24 autophagy associated transmembrane protein)
- VAT1 (vesicle amine transport 1)
- GAL (galanin and GMAP prepropeptide)
- APBB2 (amyloid beta precursor protein binding family B member 2)
- FKBP4 (FKBP prolyl isomerase 4)
- ABHD4 (abhydrolase domain containing 4, N-acyl phospholipase B)
- ADAM23 (ADAM metallopeptidase domain 23)
- GTF3C2 (general transcription factor IIIC subunit 2)
- ODR4 (odr-4 GPCR localization factor homolog)
- PRKACA (protein kinase cAMP-activated catalytic subunit alpha)
- CBLB (Cbl proto-oncogene B)
- RFC2 (replication factor C subunit 2)
- RPL18 (ribosomal protein L18)
- HNRNPH2 (heterogeneous nuclear ribonucleoprotein H2)
- GRB10 (growth factor receptor bound protein 10)
- WASF3 (WASP family member 3)
- TAF6 (TATA-box binding protein associated factor 6)
- PLXNA1 (plexin A1)
- BAD (BCL2 associated agonist of cell death)
- PRX (periaxin)
- HAUS5 (HAUS augmin like complex subunit 5)
- PYGL (glycogen phosphorylase L)
- REEP4 (receptor accessory protein 4)
- GFUS (GDP-L-fucose synthase)
- EPRS1 (glutamyl-prolyl-tRNA synthetase 1)
- RREB1 (ras responsive element binding protein 1)
- BLMH (bleomycin hydrolase)
- CHIC2 (cysteine rich hydrophobic domain 2)
- DENR (density regulated re-initiation and release factor)
- CSF2RA (colony stimulating factor 2 receptor subunit alpha)
- MTCL1 (microtubule crosslinking factor 1)
- OXCT1 (3-oxoacid CoA-transferase 1)
- DHFR (dihydrofolate reductase)
- TSPAN4 (tetraspanin 4)
- RGS5 (regulator of G protein signaling 5)
- QTGAL (queuosine-tRNA galactosyltransferase)
- P4HA2 (prolyl 4-hydroxylase subunit alpha 2)
- ALX3 (ALX homeobox 3)
- RITA1 (RBPJ interacting and tubulin associated 1)
- PRAF2 (PRA1 domain family member 2)
- UBR7 (ubiquitin protein ligase E3 component n-recognin 7)
- ANKEF1 (ankyrin repeat and EF-hand domain containing 1)
- SERPINB13 (serpin family B member 13)
- BGN (biglycan)
- MYCBP2 (MYC binding protein 2)
- RPA1 (replication protein A1)
- ATXN2L (ataxin 2 like)
- NPEPL1 (aminopeptidase like 1)
- PKLR (pyruvate kinase L/R)
- HARS1 (histidyl-tRNA synthetase 1)
- PLCB3 (phospholipase C beta 3)
- AOX1 (aldehyde oxidase 1)
- BAMBI (BMP and activin membrane bound inhibitor)
- RELB (RELB proto-oncogene, NF-kB subunit)
- FSD1 (fibronectin type III and SPRY domain containing 1)
- ZNF593 (zinc finger protein 593)
- TIMM9 (translocase of inner mitochondrial membrane 9)
- ACOX1 (acyl-CoA oxidase 1)
- DYRK1B (dual specificity tyrosine phosphorylation regulated kinase 1B)
- HDAC6 (histone deacetylase 6)
- ST3GAL5 (ST3 beta-galactoside alpha-2,3-sialyltransferase 5)
- CCDC30 (coiled-coil domain containing 30)
- MVB12B (multivesicular body subunit 12B)
- POLD4 (DNA polymerase delta 4, accessory subunit)
- CA4 (carbonic anhydrase 4)
- KIF22 (kinesin family member 22)
- ACSM1 (acyl-CoA synthetase medium chain family member 1)
- NQO2 (N-ribosyldihydronicotinamide:quinone dehydrogenase 2)
